Gene set: RPIA
Organism: Homo sapiens
Source: Harmonizome dataset CM4AI KOLF21J CRISPRi Gene Perturbation Atlas
Set type: gene perturbation
Association: gene-gene perturbation associations by differential expression of gene A following perturbation of gene B
Measurement: gene expression by RNA-seq
ribose 5-phosphate isomerase A. The protein encoded by this gene is an enzyme, which catalyzes the reversible conversion between ribose-5-phosphate and ribulose-5-phosphate in the pentose-phosphate pathway. This gene is highly conserved in most organisms. The enzyme plays an essential role in the carbohydrate metabolism. Mutations in this gene cause ribose 5-phosphate isomerase deficiency. A pseudogene is found on chromosome 18. [provided by RefSeq, Mar 2010] (NCBI Entrez Gene Database, 22934)

Increased expression (207):
MUC13, PCDHGB4, DSG3, POF1B, TMEM132E, MS4A12, ERICH6, SCNN1G, SPINK4, OR10AG1, GNG8, ACTL8, ERVFRD-1, SPINK14, TLDC2, LRRIQ3, LBHD1, PNLDC1, TTLL12, ASB12, BSND, XAF1, LIPH, SLC26A4, NPAP1,
SLC6A5, NR1H4, LY86, CST11, PKP1, TMEM151A, F7, PCDH8, TMEM72, SLC28A2, LRRIQ4, NPIPA3, RFX6, MPL, HAS1, THRSP, ARSF, PGBDF, UNC13C, GSTM5, OR2J2, PAX1, DMRTC1B, OLIG2, TNFSF18,
BMP5, HRH4, CCDC116, C1QTNF9B, SPRR2A, KRT80, MGAT4D, SOHLH1, GBP4, SUCLG2, VSIR, H3-5, ALPG, LORICRIN, CFAP141, MPIG6B, H2BW2, ARMH2, EZHIP, TMDD1, TMPRSS4, MIOX, IMPG2, TPBGL, IZUMO4,
TRIM67, FOXD1, CAPN14, CAPN11, KLHL33, PTGDR2, TSGA10IP, CD79A, OVOL1, MS4A13, MTMR11, OOSP1, TAS1R1, LRRC73, PARVG, LITAFD, MS4A8, BCL2L15, TBC1D26, ANKRD33, PLGLB2, NUTM2F, EPO, TMPPE, ADGRF4,
ROM1, ORM2, POTEF, FUT6, OR56B4, SLC17A8, ST18, HIGD2B, CA5A, DMRT2, BCL2A1, LMOD2, EVPLL, CRHR1, CGB7, PLA1A, SLC4A1, HPX, KLF1, CYP2A6, BTNL3, NXNL1, MARCKS, FAIM2, OR3A1,
KCNK16, NLRP14, ANXA2R, RASGRF1, FAM151A, TMEM255A, NR2F1, FAM81B, ETV3L, FKBP1C, PRSS21, CYP4B1, RNASE9, DNAH2, EOMES, GPAT2, PRDM8, LY6G6C, CD22, ERVV-1, DEFB136, CYP2W1, GPR17, GALNT5, LANCL3,
IL37, NLRP3, ANKRD30B, BOD1L2, LY6G6D, COL8A1, VPS37A, TNMD, EPOP, LMNTD2, THEM6, NDUFA1, MRPL9, CEP112, AGPAT5, MUL1, ARAP3, ZNF749, SELENOH, TBXAS1, FEZ1, SUPT20H, ATP5F1E, SPATS1, OLFM2,
AKR7L, CD177, ZKSCAN3, CELA2B, CLEC16A, ITIH5, CCZ1, C1GALT1, GGACT, ANKRD42-DT, SORBS2, SENP5, MAPRE2, DIMT1, HENMT1, SOCS3, SLC35H1, SGIP1, SMAD4, EDEM2, DNAJC3, ERC1, TMCC3, PFDN4, ANO3,
ATRAID, FKBP1B, KANK2, ZNF551, INAFM2, SLC25A6, SMS

Decreased expression (93):
- GET4 (guided entry of tail-anchored proteins factor 4)
- SCT (secretin)
- ABCC3 (ATP binding cassette subfamily C member 3)
- RPIA (ribose 5-phosphate isomerase A)
- OVCH2 (ovochymase 2)
- RASD2 (RASD family member 2)
- ARHGAP30 (Rho GTPase activating protein 30)
- ZNF165 (zinc finger protein 165)
- SNORC (secondary ossification center associated regulator of chondrocyte maturation)
- TEX101 (testis expressed 101)
- PTGDS (prostaglandin D2 synthase)
- H4C12 (H4 clustered histone 12)
- JUN (Jun proto-oncogene, AP-1 transcription factor subunit)
- CD86 (CD86 molecule)
- CD300A (CD300a molecule)
- AHSG (alpha 2-HS glycoprotein)
- APLN (apelin)
- CXXC1 (CXXC finger protein 1)
- PCDHGA7 (protocadherin gamma subfamily A, 7)
- PDE6A (phosphodiesterase 6A)
- ABCG4 (ATP binding cassette subfamily G member 4)
- C9orf152 (chromosome 9 open reading frame 152)
- TGFBR1 (transforming growth factor beta receptor 1)
- MICAL3 (microtubule associated monooxygenase, calponin and LIM domain containing 3)
- RHOXF2 (Rhox homeobox family member 2)
- COL11A2 (collagen type XI alpha 2 chain)
- ZNF575 (zinc finger protein 575)
- ART4 (ADP-ribosyltransferase 4 (inactive) (Dombrock blood group))
- SCNN1D (sodium channel epithelial 1 subunit delta)
- COPS6 (COP9 signalosome subunit 6)
- TEX12 (testis expressed 12)
- FOXN4 (forkhead box N4)
- ACSL6 (acyl-CoA synthetase long chain family member 6)
- PCDHGA4 (protocadherin gamma subfamily A, 4)
- PABPC1L2A (poly(A) binding protein cytoplasmic 1 like 2A)
- LGSN (lengsin, lens protein with glutamine synthetase domain)
- TRIM54 (tripartite motif containing 54)
- SLC2A7 (solute carrier family 2 member 7)
- ANKRD61 (ankyrin repeat domain 61)
- RPS20 (ribosomal protein S20)
- EP400 (E1A binding protein p400)
- DAAM1 (dishevelled associated activator of morphogenesis 1)
- SLC22A1 (solute carrier family 22 member 1)
- NDRG4 (NDRG family member 4)
- OGFOD1 (2-oxoglutarate and iron dependent oxygenase domain containing 1)
- SPTY2D1 (SPT2 chromatin protein domain containing 1)
- IQCJ (IQ motif containing J)
- SHISAL2A (shisa like 2A)
- APBB3 (amyloid beta precursor protein binding family B member 3)
- H2BC5 (H2B clustered histone 5)
- JOSD2 (Josephin domain containing 2)
- IGSF1 (immunoglobulin superfamily member 1)
- MEGF9 (multiple EGF like domains 9)
- PPARD (peroxisome proliferator activated receptor delta)
- SLC23A1 (solute carrier family 23 member 1)
- FCGBP (Fc gamma binding protein)
- GOSR2 (golgi SNAP receptor complex member 2)
- BTBD10 (BTB domain containing 10)
- LIME1 (Lck interacting transmembrane adaptor 1)
- CCDC74B (coiled-coil domain containing 74B)
- TMEM100 (transmembrane protein 100)
- CBLN1 (cerebellin 1 precursor)
- CLNK (cytokine dependent hematopoietic cell linker)
- DNAJC19 (DnaJ heat shock protein family (Hsp40) member C19)
- TNFAIP8L2-SCNM1 (TNFAIP8L2-SCNM1 readthrough)
- TENT4B (terminal nucleotidyltransferase 4B)
- SDR42E2 (short chain dehydrogenase/reductase family 42E, member 2)
- PHIP (PHIP subunit of CUL4-Ring ligase complex)
- BST1 (bone marrow stromal cell antigen 1)
- CYP19A1 (cytochrome P450 family 19 subfamily A member 1)
- TMED1 (transmembrane p24 trafficking protein 1)
- PLPPR1 (phospholipid phosphatase related 1)
- FOSL1 (FOS like 1, AP-1 transcription factor subunit)
- CRABP2 (cellular retinoic acid binding protein 2)
- MSN (moesin)
- TAF15 (TATA-box binding protein associated factor 15)
- ROMO1 (reactive oxygen species modulator 1)
- ZNF26 (zinc finger protein 26)
- REC8 (REC8 meiotic cohesin complex component)
- SURF6 (surfeit 6)
- SNAI1 (snail family transcriptional repressor 1)
- MROH7 (maestro heat like repeat family member 7)
- RFNG (RFNG O-fucosylpeptide 3-beta-N-acetylglucosaminyltransferase)
- NSMCE1 (NSE1 component of SMC5/6 complex)
- HBS1L (HBS1 like translational GTPase)
- PLXND1 (plexin D1)
- ERRFI1 (ERBB receptor feedback inhibitor 1)
- BEND6 (BEN domain containing 6)
- SCFD1 (sec1 family domain containing 1)
- ADRA2B (adrenoceptor alpha 2B)
- RIPOR1 (RHO family interacting cell polarization regulator 1)
- MYOM1 (myomesin 1)
- SCTR (secretin receptor)
